# BRD-K24496482_SB590885_HEPG2_24_h_0.04_um

Organism: Homo sapiens
Source: Harmonizome dataset LINCS L1000 CMAP Signatures of Differentially Expressed Genes for Small Molecules
Set type: small molecule perturbation
Association: gene-small molecule associations by differential expression of gene following small molecule perturbation
Measurement: gene expression by L1000 assay

Increased expression (41):
TGM2, TMEM255A, ARL6IP5, RAB31, MYLK, S100A11, MAGEA12, GTF2H2B, PHLDA1, NAV3, JADE2, NEFL, HOMER1, RGS4, TBX2, SGK1, NRN1, LEF1, PRKCA, SIRPG, HOXC6, ACTG2, 1060P11.3, RHOBTB3, CAST,
GULP1, MYH11, RABGAP1L, MLLT11, G0S2, STC1, MAGEA3, MGLL, SPINK1, NRP1, MAGEA6, GPR137B, F2RL1, ANXA1, SRGN, WSB2

Decreased expression (27):
EYA2, RGCC, FADS2, CRIP1, AK2, NUPR1, FARP1, COL3A1, CDKN1B, S100A14, KAZN, ASRGL1, CCNB2, KRT7, CHMP4A, CGA, SERPINB2, FGFR2, CP, IL17RB, GJA1, DHCR24, PLAGL1, AGT, SOX9,
HMGCS1, CFB
